MED24
Homo sapiens, CM4AI KOLF21J CRISPRi Gene Perturbation Atlas, Harmonizome

Up-regulated genes (251):
PRKCA, ZNF766, XPA, PROM1, SHISA3, RXFP2, NF1, CTRC, JAML, DMBX1, NAT2, MYO6, KCNK3, BFSP2, MACROH2A1, UBL4A, ZPLD1, CHD7, RAB11A, PIK3IP1, GSTT2B, SLC28A3, DLK2, ABCA6, GRXCR2,
PRSS55, MCC, ADRB3, KLHL41, GAS2L2, SUDS3, PKP1, UBXN6, PAIP1, MCHR1, AVPR1B, PPP1R3A, MEIKIN, ZC3H12B, CCDC27, ZBTB39, TBC1D3L, BACH1, HBE1, PANO1, PODN, GOLGA8T, PPRC1, CRYAA, STAT3,
IRAK1BP1, PLAT, ARG2, COL4A1, PLA2G12B, PROSER2, RBBP8NL, PCP2, PRL, RAPGEF6, IRX2, NUTM2F, THTPA, RP1L1, CDC42EP3, RS1, RRM2, H1-6, GADL1, CATIP, DNAJC5G, C10orf90, SLC14A1, STAP1, AURKC,
GPR75, ITGB7, DENND1A, SPAAR, GOLGA8K, HRG, TBC1D3I, KCNK4, FAM228A, PRSS37, C16orf78, HLA-DRB5, OR2T8, YWHAB, ALDOB, TSHZ1, XCL1, DMRTC1B, CALHM5, GJB5, LRRC15, DBH, FAM25G, SSBP2, PTGS1,
APBA2, C1orf94, LITAFD, PCNX2, PRDM2, NECTIN4, UTS2B, MAMLD1, KIAA1217, SLC17A8, TAF7L, OLFML2B, TARP, WNT4, DAND5, RECQL5, RPS27A, SLC9C2, SIX1, AMMECR1, STOML3, ARFGAP1, ATRX, SPATA31H1, TRIM63,
BICRA, SYNGR4, CALML6, MAGEH1, DNAAF19, BTBD19, SCIMP, SPHK1, LMAN1, HPR, CALM3, GC, AGRN, NLRP6, S100A5, PTGDR2, CSMD3, AIPL1, SLC38A8, PARP15, H3C13, CACNA2D1, OVOL1, CTSO, KIAA1191,
FMO3, MS4A5, ODF4, IFITM5, SLC38A10, SRD5A2, PAQR8, VN1R1, KCNV1, SCN2B, CACNG3, DRD2, GPR150, ABHD1, OR56A3, SMYD1, OSTN, GTPBP8, NMUR1, SLC1A1, WAS, PLCXD3, NR6A1, OSR1, ARL13A,
TMSB15B, PLA2G1B, WEE2, PDK4, MOB3C, BCL9, C6orf15, HGD, TBX20, CTAGE4, PITX2, KY, C22orf42, DBF4, CCDC144A, FAM180A, EPDR1, MAP3K7CL, ACOD1, OR14J1, CHODL, ARR3, POU3F2, LAMB1, TSPEAR,
CCDC198, TRDN, HMGB4, ADAM9, HBZ, GJA5, CABLES2, TEX30, GRXCR1, FOXG1, EQTN, LMX1A, TRHR, PDZRN4, CAPSL, PDCD1, MCHR2, LEP, TRPM8, GRIA4, GAGE10, C1QTNF1, LGALS2, C11orf91, PMCH,
NR4A3, MRPS16, AUTS2, OVGP1, FAM86B1, IL17RE, SRGAP1, SPATA33, TSPAN8, EAF2, METTL5, C7orf33, DCUN1D2, LIN54, SPDYE11, THEMIS, CFP, CADM2, UBXN10, SPINT3, RASSF4, SRGN, CPB2, MLST8, LYZL6,
GTPBP3
